Delamanid_LS 180
Homo sapiens, Harmonizome dataset Tahoe Therapeutics Tahoe 100M Perturbation Atlas

Delamanid perturbation in LS 180 cell line (Tahoe Therapeutics)

Set type: drug perturbation
Association: gene-drug perturbation associations by differential expression of gene following drug perturbation
Measurement: gene expression by RNA-seq

Increased expression (100):
- EEF2 (eukaryotic translation elongation factor 2)
- VEGFA (vascular endothelial growth factor A)
- EZR (ezrin)
- SPTBN1 (spectrin beta, non-erythrocytic 1)
- FAT1 (FAT atypical cadherin 1)
- TMSB4X (thymosin beta 4 X-linked)
- AREG (amphiregulin)
- LMO7 (LIM domain 7)
- ONECUT3 (one cut homeobox 3)
- CALR (calreticulin)
- FAM13A (family with sequence similarity 13 member A)
- MYH9 (myosin heavy chain 9)
- KRT8 (keratin 8)
- RPL3 (ribosomal protein L3)
- MYO1E (myosin IE)
- PPP1R15A (protein phosphatase 1 regulatory subunit 15A)
- B2M (beta-2-microglobulin)
- DDIT4 (DNA damage inducible transcript 4)
- MYO5B (myosin VB)
- HSPA8 (heat shock protein family A (Hsp70) member 8)
- FLNB (filamin B)
- TNFRSF21 (TNF receptor superfamily member 21)
- MUC13 (mucin 13, cell surface associated)
- GPRC5A (G protein-coupled receptor class C group 5 member A)
- P4HA1 (prolyl 4-hydroxylase subunit alpha 1)
- QSOX1 (quiescin sulfhydryl oxidase 1)
- NR4A1 (nuclear receptor subfamily 4 group A member 1)
- KLF5 (KLF transcription factor 5)
- TAF15 (TATA-box binding protein associated factor 15)
- APP (amyloid beta precursor protein)
- KDM3A (lysine demethylase 3A)
- CTNND1 (catenin delta 1)
- PRELID2 (PRELI domain containing 2)
- ITGA6 (integrin subunit alpha 6)
- TNFRSF10B (TNF receptor superfamily member 10b)
- ANXA2 (annexin A2)
- NDRG1 (N-myc downstream regulated 1)
- EIF4A2 (eukaryotic translation initiation factor 4A2)
- DSCAM (DS cell adhesion molecule)
- TXNIP (thioredoxin interacting protein)
- GAREM1 (GRB2 associated regulator of MAPK1 subtype 1)
- ANXA11 (annexin A11)
- SDC4 (syndecan 4)
- ITPRID2 (ITPR interacting domain containing 2)
- MCL1 (MCL1 apoptosis regulator, BCL2 family member)
- ZC3HAV1 (zinc finger CCCH-type containing, antiviral 1)
- EPHA2 (EPH receptor A2)
- SUPT5H (SPT5 homolog, DSIF elongation factor subunit)
- MACF1 (microtubule actin crosslinking factor 1)
- EXT1 (exostosin glycosyltransferase 1)
- GRB10 (growth factor receptor bound protein 10)
- SPAG9 (sperm associated antigen 9)
- KMT2E (lysine methyltransferase 2E (inactive))
- ELF3 (E74 like ETS transcription factor 3)
- PIGR (polymeric immunoglobulin receptor)
- SLC2A1 (solute carrier family 2 member 1)
- FTH1 (ferritin heavy chain 1)
- MPRIP (myosin phosphatase Rho interacting protein)
- EREG (epiregulin)
- MYH14 (myosin heavy chain 14)
- SCNN1A (sodium channel epithelial 1 subunit alpha)
- PLAUR (plasminogen activator, urokinase receptor)
- MBNL1 (muscleblind like splicing regulator 1)
- PPP2R2A (protein phosphatase 2 regulatory subunit Balpha)
- NUMA1 (nuclear mitotic apparatus protein 1)
- AFF1 (ALF transcription elongation factor 1)
- NCOR2 (nuclear receptor corepressor 2)
- SORL1 (sortilin related receptor 1)
- CRIM1 (cysteine rich transmembrane BMP regulator 1)
- FDXR (ferredoxin reductase)
- HNRNPUL2 (heterogeneous nuclear ribonucleoprotein U like 2)
- CTSB (cathepsin B)
- WDR45B (WD repeat domain 45B)
- FHL2 (four and a half LIM domains 2)
- MINK1 (misshapen like kinase 1)
- RPN1 (ribophorin I)
- HIVEP2 (HIVEP zinc finger 2)
- OASL (2'-5'-oligoadenylate synthetase like)
- RPL7A (ribosomal protein L7a)
- WAC (WW domain containing adaptor with coiled-coil)
- ERRFI1 (ERBB receptor feedback inhibitor 1)
- PCK1 (phosphoenolpyruvate carboxykinase 1)
- USP6NL (USP6 N-terminal like)
- PFKFB3 (6-phosphofructo-2-kinase/fructose-2,6-biphosphatase 3)
- HDLBP (high density lipoprotein binding protein)
- TSC22D1 (TSC22 domain family member 1)
- ANKRD11 (ankyrin repeat domain 11)
- BHLHE40 (basic helix-loop-helix family member e40)
- ST14 (ST14 transmembrane serine protease matriptase)
- DNM2 (dynamin 2)
- CSNK1A1 (casein kinase 1 alpha 1)
- FHIP1A (FHF complex subunit HOOK interacting protein 1A)
- LOC102724023 (glutamine amidotransferase class 1 domain containing 3B)
- PMAIP1 (phorbol-12-myristate-13-acetate-induced protein 1)
- SF3B1 (splicing factor 3b subunit 1)
- JUN (Jun proto-oncogene, AP-1 transcription factor subunit)
- RIGI (RNA sensor RIG-I)
- JAG1 (jagged canonical Notch ligand 1)
- EIF4B (eukaryotic translation initiation factor 4B)
- EEF1A1 (eukaryotic translation elongation factor 1 alpha 1)

Decreased expression (100):
HSPA5, NPSR1, HSP90B1, NALF1, GMDS, GPHN, TMSB10, HSP90AA1, HSPD1, PHLDA1, RPS6, ALCAM, EHBP1, PDE4D, PERP, HMGA1, S100A6, BIRC6, RPLP0, AGAP1, BCAT1, CASK, PDIA3, RPL35A, MON2,
RPLP1, RPS8, CADPS, CCND1, GCC2, RPL23, RPL34, RPL12, FHIT, GAPDH, LRBA, AGR2, RPL7, SMARCC1, GOLGA4, ITPR2, EIF5B, AKAP9, GRIN2B, MBD5, GREB1L, SAMD5, PCDHB16, S100A10, DLGAP1,
PTBP3, FERMT1, CENPF, RPL11, ROCK2, PKP4, PTPRK, SMYD3, MECOM, RFX7, LSAMP, SAMD12, SERBP1, SERINC5, NAALADL2, THSD4, RPS19, MTHFD1L, TAS2R14, MUC17, CCSER1, SPIDR, RPS24, CDK6, EIF4G3,
ASCC3, BCKDHB, ZBTB20, ITFG1, PATJ, VDAC1, TNS4, FRMD5, DLG1, RPL27A, SLC35F3, CD46, ARID5B, MGST1, HMGB1, RABGAP1L, IMMP2L, RPL36, PTPRR, CACNB2, AHR, ARHGAP6, SLC25A5, MAML2, JMJD1C
